LJP005 HS578T 3H-NVP-AUY922-0.37
Homo sapiens, Enrichr library LINCS L1000 Chem Pert

Set type: genes differentially expressed after treatment with a drug or compound
Resource: https://clue.io/

Up-regulated or higher (39):
ALDH1A1, ASRGL1, BAG3, BEX1, CACYBP, CLGN, CRABP1, DEPP1, DNAJA1, DNAJB1, DNAJB2, DNAJC12, FEZ2, FKBP1B, GPRC5B, HERPUD1, HMOX1, HSP90AB1, HSPA1A, HSPA6, HSPD1, HSPE1, HSPH1, KCNJ2, LAMP5,
LGALS8, MMP10, NEFH, QKI, RGS2, SLC2A3, SLC35F2, SPAG16, SPATS2L, SPR, SRGN, SST, TLR4, TSPAN13

Down-regulated or lower (27):
TNFRSF11B, NFKBIA, MYBL1, APP, ALCAM, MATN2, HES1, S100A7, ID1, S100A9, DHRS2, TGFB1, MMP9, C7, PLS1, TIPARP, CYP1B1, CCL21, FHL1, GUCY1A1, AUTS2, AREG, RFC2, COL14A1, ZNF185,
TNC, IER3
